CPC020 VCAP 24H-BRD-K35573744-10.0
Homo sapiens, Enrichr library LINCS L1000 Chem Pert

Set type: genes differentially expressed after treatment with a drug or compound
Resource: https://clue.io/

Up-regulated or higher (60):
AASS, ALDOB, ANKRD12, ANKRD2, APAF1, ARHGDIB, ASB1, ATP5MJ, BAD, BNC2, CACNA1I, CANT1, CASKIN2, CD6, CD81, CDHR1, CDKL5, CDV3, CENPA, CEP97, CHIC2, CHRM5, CLN3, CNMD, COL5A1,
DAXX, EGFR, EP300, ERC2, ERLIN1, FUBP1, GPATCH3, GPR25, GTF2A1, GUCA2B, HROB, IMPG1, ITGB5, ITIH3, LDB3, LYRM1, MYLK, NQO2, OXCT1, PLSCR2, PLXDC1, PLXNA1, PTK2B, RPN1, SIKE1,
SLC22A1, SLC29A1, SOD2, SPINK2, SPPL2B, SRC, SSTR3, STAT5B, SYNGR3, TFDP1

Down-regulated or lower (14):
- FUBP1 (far upstream element binding protein 1)
- CTNNA1 (catenin alpha 1)
- APOC4 (apolipoprotein C4)
- BMAL1 (basic helix-loop-helix ARNT like 1)
- BRD3OS (BRD3 opposite strand)
- CXCR5 (C-X-C motif chemokine receptor 5)
- ALDH3B1 (aldehyde dehydrogenase 3 family member B1)
- GAPDH (glyceraldehyde-3-phosphate dehydrogenase)
- TMEM106C (transmembrane protein 106C)
- APOOL (apolipoprotein O like)
- INPP1 (inositol polyphosphate-1-phosphatase)
- GABBR2 (gamma-aminobutyric acid type B receptor subunit 2)
- FASTKD2 (FASTK mitochondrial RNA regulator 2)
- CLINT1 (clathrin interactor 1)
